Organism: Homo sapiens
Source: Enrichr library LINCS L1000 Chem Pert
Set type: genes differentially expressed after treatment with a drug or compound
Resource: https://clue.io/

Up-regulated or higher (178):
AAGAB, ACSL5, AGER, AHCYL2, APBA3, APBB2, APMAP, ARMC6, ARRB2, ASB4, ASL, ATOSB, ATP1B2, ATP5MJ, ATP5PF, ATXN2L, BBIP1, BFSP1, BMP3, BRD3OS, C11orf71, C2orf68, CACNA1I, CALHM2, CALY,
CAPN9, CBFA2T2, CCDC59, CCNC, CCND2, CCND3, CD24, CDC14B, CENPN, CEP68, CEP76, CHML, CLCNKB, CLU, CNOT1, COIL, COPS7B, COX7C, CPA2, CYP2E1, DCAF11, DKFZP434A062, DNAH6, DPF2, DYNC1LI2,
EBF2, ENPP1, ENSA, FAM234B, FBXL12, FGA, FOXN1, GAPDH, GATD3, GTF2E1, GTF2E2, GYG2, HEXB, HLA-DRA, HLF, HLTF, HNRNPA3, HSPG2, HUNK, HUS1, IBTK, IDH3A, IDH3B, IFT81, IL6ST,
INF2, ING1, INPP5B, ITCH, ITGA2, ITGA2B, ITGA5, ITGA6, ITGB4, ITIH3, ITPK1, ITPR1, JAK1, JUN, KCND3, KCNMA1, KIF17, KRIT1, KRT31, KRT34, KRT6A, LDOC1, LHCGR, LMX1B, LOC100507619,
LOC220594, LOX, MALT1, MAP2K7, MAP3K3, MAPKBP1, MARCHF1, MIA2, MIS18A, MOCS2, MOG, MTCL2, NEMP1, NEU2, NFIB, NOP14-AS1, NOX1, NOX4, NPAS2, NR0B2, NR2E3, NRF1, NRXN2, NSUN6, NTRK3,
NUDT18, OR10J1, OSM, P2RY13, P2RY2, PDPK1, PGRMC1, PIGF, PNLIPRP2, PPP1CA, PRAMEF11, PRCP, PRKCI, PROM1, PRR16, PSMG1, PTPRB, PTPRJ, PVALB, PVR, REEP4, RENBP, RETREG2, RTN3, SHTN1,
SPAG7, STAC, SYNRG, TAF4, TAF6, TALDO1, TANC2, TAPBPL, TBC1D1, TCF12, TCF3, TG, TGM3, TMEM156, TMEM161A, TMEM70, TMEM97, TMPRSS3, TNFAIP8, TSPAN6, UBAP2L, WASHC3, YRDC, ZBTB24, ZKSCAN4,
ZNF148, ZNF329, ZNF83

Down-regulated or lower (159):
ABCC10 ABCC3 ACRV1 ACSBG1 ACSL4 ADIPOR2 AFF1 AKT3 ALDH5A1 ALG5 AMACR AMBN AP3S2 APBB2 APOB APOBEC3G AQP1 ARF6 ARG2 ARHGAP25 ASAP3 ASIC2 AVPR2 BABAM2 BACH1
BAMBI BHLHE40 BLMH BMP2K BRF1 BRF2 CALM1 CAMK1G CAMSAP2 CAPZB CASP10 CASP3 CCDC40 CCNL1 CCT8L2 CD46 CD8B CDK6 CENPM CEP135 CEP164 CEP83 CFLAR CGGBP1 CHIC2
CHRNG CHST2 CNPPD1 COG7 COL10A1 COL1A1 COPS7A CPT2 CREB1 CREBZF CROCC CRY2 CSH1 CTDSPL CX3CR1 CYP3A43 CYP3A7 CYP4A11 DAO DDAH2 DDX10 DENR DEPDC5 DGKZ DIAPH2-AS1
DMAC2L DNAJC8 DNM1 DUSP1 EDNRB EGR4 EHD1 ELAVL1 EML3 EPB41L1 EPHA3 ERAP1 ESR1 ESRRG EYA2 FADS1 FAM13A FAM149B1 FDFT1 FH FHL1 FKBP8 FLOT1 FOXF1 FOXG1
FOXO4 FPR2 G3BP1 GAP43 GART GPATCH1 GRAMD1C GRM4 GSTZ1 H2AC11 HDGFL3 HERC6 HFE HLA-DOA HNRNPH2 HNRNPU HSD17B11 IDS IFNA21 IPO13 JMJD6 KIF2C KIF5C MYO10 NMT1
NR1I2 NRAS NTRK2 NUP62 NUP93 NUSAP1 OSGIN1 PCM1 PPARG PPIL2 PPP1R17 PRG4 PSMA7 PSME2 RBM6 RFC5 RHOV RINT1 RUVBL1 RXYLT1 SGCB SH3BP5 SLC35A1 SNX13 SPR
TCERG1 TFDP1 TMEM267 TSPAN6 UBR5 VAPB YWHAQ ZPBP ZSCAN5A

Gene list: CPC014 PC3 6H-s1003-10.0
